3d NPX
Rattus norvegicus, Enrichr library TG GATES 2020

Set type: genes differentially expressed in rat or human cells and tissues after a compound
Resource: https://toxico.nibiohn.go.jp/english/

Genes (1727):
2810025M15Rikl, Aadac, Abat, Abca1, Abca3, Abcc2, Abcc6, Abcd1, Abcd3, Abcg1, Abcg5, Abcg8, Abhd1, Abi1, Abi3bp, Ablim1, Ablim3, Abtb3, Acaa2, Acad9, Acadl, Acadm, Acadsb, Acat1, Dap,
Acbd5, Acbd6, Acer2, Acly, Acot13, Acot8, Acp1, Acp5, Acsbg1, Acsl1, Acsl5, Acsm1, Acsm2, Acss2, Actn1, Adam10, Adamts7, Adamtsl2, Adar, Adck5, Adcy4, Adgre1, Adgrl1, Adgrv1, Adhfe1,
Adi1, Adipor2, Adora2a, Adss1, Adss2, Adtrp, Afg1l, Afm, Afmid, Afp, Agl, Agmo, Ago2, Agpat3, Agtpbp1, Ahcy, Ahcyl1, Aig1, Aimp1, Ajuba, Akip1, Akr1c1, Akr1c14, Akr1c3, Akr1c3l1,
Akr1c8, Akr1e2, Akr7a3, AKR7A5, Albfm1, Aldh16a1, Aldh1b1, Aldh1l1, Aldh1l2, Aldh2, Aldh3a2, Aldh4a1, Aldh5a1, Aldh7a1, Aldh9a1, Aldoa, Aldob, Alox15, Alox5ap, Alpl, Amigo3, Amt, Ang, Angptl3, Ankh,
Ankrd46, Ano7, Ano9, Anp32a, Anp32e, Antkmt, Anxa1, Anxa3, Dao, Aopep, Aox1, Ap1s2, Ap1s3, Apbb1ip, Apmap, Apoa4, Apob, Apobec1, Apoc2, Apol7a, APOO-PS, Apool, App, Aprt, Aqp11,
Aqp8, Arhgap24, Arhgap27, Arhgap30, Arhgap42, Arhgap9, Arhgdib, Arhgef18, Arhgef19, Arhgef26, Arhgef28, Arhgef37, Arhgef7, Arid5b, Arl11, Arl6ip1, Armc9, Arpc1b, Arpin, Arpp19, Arsk, Arv1, Asah1, Asap2, Asb1,
Asb8, Ash1l, Asns, Aspa, Aspdh, Aspg, Asph, Ass1, Asxl2, Ate1, Atg10, Atg16l2, Atl3, Atosa, Atp11c, Atp2b2, Atp5f1a, Atp5f1b, Atp5f1c, Atp5if1, Atp5me, Atp5pd, Atp5po, Atp6v0a1, Atp8b1,
Atpaf1, Atrn, AY036118, B3gnt2, B3gnt7, B4galt1, B4galt5, Babam2, Bace2, Banf1, Baz1a, Bbln, Bbox1, Bcam, Bckdhb, BCL2A1A, Bcl3, Bdh1, Bdh2, Bet1, Bet1l, Bex3, Bhmt2, Bkgd, Bloc1s5,
Bmal1, Bmf, Bmp2k, Bnip2, Bnip3, Bola2, Borcs7, Bphl, Bst2, Btbd2, Btg2, Btg3, Bzw1, C10h17orf58, C11h3orf70, C1galt1, C1qa, C1qb, C1qc, C1qtnf1, C1S1, C2cd2, C4bpa, C4bpb, C5ar1,
C8g, C8h11orf52, C8h11orf65, Ca14, Ca2, Ca3, Ca5a, Cacna1f, Cacybp, Cald1, Calu, Capg, Cars2, Casp1, Casp7, Casp9, Cav2, CBM2, Cbr4, Cby1, Ccdc107, Ccdc125, Ccdc66, Ccdc71, Ccdc85c,
Ccdc97, Cck, Ccl21, Ccnd1, Ccng2, Cct6a, Cd163, Cd164, Cd200r1l, Cd300a, Cd320, Cd38, Cd4, Cd47, Cd48, Cd53, Cd59b, Cd5l, Cd63, Cd68, Cd74, Cd9, Cdadc1, Cdc42ep3, Cdc50b,
Cdip1, Cdk14, Cdkn3, Cebpd, Cebpz, Cela1, Celf1, Cep120, Cep44, Cep70, Ces1c, Ces1d, Ces1e, Cetn2, Cfap144, Cfl2, Cgn, Chd7, Chi3l1, Chic1, Chka, Chkb, Chpf, Chsy1, Cic,
Ciita, Cimap1b, Cinp, Cirbp, Cisd2, Cks2, Clcn3, Clcn5, Clec12a, Clec4a1, Clec4a3, Clec7a, Clic1, Clic2, Cln5, Clpx, Cluh, Clybl, Cmbl, Cmklr1, Cmpk2, Cmtm3, Cmtm7, Cnbp, Cndp1,
Cnn2, Cnot4, Col12a1, Col18a1, Col5a2, Cop1, Copg2, Cops7a, Coq10a, Coq3, Coq5, Coq8a, Coq9, Coro1a, Coro1c, COX20B, Cox7b, Coxfa4l3, Cpn1, Cpne8, Cpox, Cpped1, Cpq, Cpt1a, Cpt2,
Cptp, Crebzf, Creld1, Creld2, Crem, Crls1, Crot, Crppa, Cry1, Cry2, Cryl1, Crym, Cryz, Csf1, Csf1r, Csf2rb, Csf3r, Csrp1, Cstb, Cth, Ctla2a, Ctnna3, Ctr9, Ctsd, Ctsl,
Ctss, Ctsz, Cttnbp2nl, Cux2, Cxcl1, Cxcl12, Cxcl16, Cxcr4, Cxcr5, Cyb561, Cyb5a, Cyb5r3, Cyba, Cybb, Cyc1, Cygb, Cyp26a1, Cyp2a1, Cyp2a2, Cyp2b3, Cyp2c13, Cyp2c22, Cyp2c23, Cyp2d2, Cyp2d3,
Cyp2d4, Cyp2e1, Cyp2f4, Cyp2j3, Cyp2j4, Cyp2t1, Cyp2u1, Cyp3a18, Cyp3a2, Cyp3a23-3a1, Cyp4a8, Cyp4f1, Cyp4f6, Cyrib, Dact2, Dars1, Dbt, Dcaf11, Dcakd, Dcn, Dcxr, Ddc, Ddhd1, Ddost, Ddt,
Ddx20, Decr2, Dennd1b, Dennd2a, Depdc7, Desi2, Dgcr6, Dgka, Dgkq, Dhcr7, Dhrs13, Dhrs3, Dhrs7, Dhtkd1, Dhx36, Dio1, Disp1, Dld, Dlgap1, Dmac2l, Dmgdh, Dmtn, Dnaaf9, Dnajb11, Dnajc19,
Dnajc3, Dnph1, Dock11, Dph3, Dpp4, Dpy19l3, Dpy30, Dpyd, Dpys, Dram1, Dsc2, DSG1A, Dtymk, Dusp5, Dusp6, Dut, Dynll2, Dynlt3, Eaf2, Echdc2, Echdc3, Eci2, Ecm1, Ecscr, Edem1,
Ednrb, Eea1, Eef1b2, Eeig2, Efemp2, Efl1, Egln2, Egr1, Lbp, Ehhadh, Eif1a, Eif2b5, Eif2s3y, Elapor1, Elk4, Eloc, Elovl5, Elovl6, Eml4, Enc1, Enpp1, Enpp2, Entpd5, Epb41l1, Epcam, Ephx1,
Epm2aip1, Eppin, Eppk1, Eprs1, Erg28, Ero1a, Esd, Esm1, Etfb, Ethe1, Etnk1, Evc, Exd2, Extl1, F5, Faap20, Fabp1, Fabp12, Fabp2, Fabp4, Fads1, Fads2, Fah, Fahd2a, Fam13a,
FAM149B, Fam3c, Fars2, Fasn, Faxdc2, Fbln5, Fbxl4, Fbxo46, Fbxo7, Fbxo8, Fbxo9, Fbxw8, Fcer1g, Fcgr2b, Fdx2, Fdxr, Fech, Fer1l5, Fermt2, Fermt3, Fez2, Fga, Fgf21, Fggy, Fgl1,
Fgl2, Fgr, Filip1l, Fkbp11, Fkbp4, Fkbp5, Flii, Flot2, Flvcr2, Fmnl2, Fmo1, Fmo5, Fn3krp, Fndc3b, Fndc4, Folr2, Foxa1, Foxa3, Foxq1, Frzb, Ftcd, Fut4, Fxyd1, Fxyd2, Fxyd5,
Fyb1, Fyco1, Fzd4, Gadd45a, Gadd45b, Galm, Galnt1, Galnt2, Gamt, Gas2, Gas5, Gas6, Gask1b, Gatb, Gatd3a, Gba1, Gbe1, Gbp2, Gcdh, Gcgr, Gchfr, Gckr, Gclc, Gclm, Gcnt1,
Gcnt2, Gcsh, Gdf11, Gdi2, Gfm1, Gfus, Gga2, Ggct, Ggta1, Ghrl, Gja5, Gjb1, Gjd3, Gldc, Glipr1, Gls2, Glud1, Glyat, GM13377, GM20498, Gmfg, Gnat1, Gngt2, Gnl3, Gnmt,
Gnpnat1, Golim4, Got2, Gpam, Gpc4, Gpld1, Gpm6a, Gpnmb, Gpr146, Gpr173, Gpr37, Gps1, Gpt, Gpt2, Gpx1, Gpx2, Gpx4-ps2, Grb7, Grem2, Grhpr, Grk6, Grn, Gsap, Gsr, Gsta1,
Gstk1, Gstm1, Gsta3, Gstm2, Gsta4, Gstm4, Gstm7, Gsto1, Gstp3, Gstt1, Gstz1, Gucd1, Gucy1a1, Gucy1b2, Gucy2c, Gulo, H6pd, Hagh, Hamp, Hao1, Hao2, Hars2, Hcfc1r1, Hck, Hdac2, Heatr4, Herc6,
Herpud1, Hes1, Hes6, Hfe, Hgd, Hibadh, Hibch, Hid1, Hint3, Hm13, Hmbs, Hmgcr, Hmgcs2, Hmox1, Hmox2, Hnrnpa3, Hnrnpd, Hnrnpdl, Hoga1, Hopx, Hpcal1, Hpd, Hps3, Hs3st6, Hsd11b2,
Hsd17b10, Hsd17b11, Hsd17b12, Hsd17b2, Hsdl2, Hspa13, Hspa4, Hspb8, Hyal3, Hyi, Hykk, Hyls1, Hyou1, Icam1, Icoslg, Id2, Id4, Idh2, Idh3a, Idh3g, Ier3, Ifi27l2a, Ifi30, Ifi44, Ifi44l,
Ifih1, Ifitm1, Ifitm2, Ifitm3, Ifnar2, Ifngr1, Ifngr2, Iftap, Igf2bp3, Igfals, Igfbp1, Igfbp3, Igfbp7, IGHM, Igsf5, Igsf6, Igtp, Ikbkb, Il15, Il18bp, Il1b, Il1r1, Il1r2, Il1rn, Il2rg,
Il6r, Il6st, Il7, Il7r, Immt, Impdh2, Inhba, Inhbb, Inmt, Insig1, Insig2, Ipo4, Iqgap1, Irak3, Irf1, Irf6, Irf7, Irs2, Irs3, Isg15, Islr, Isoc1, Isoc2b, Isyna1, Itfg1,
Itgae, Itgal, Itgam, Itgb2, Itgb3, Itih4, Itm2c, Itpk1, Ivd, Ivns1abp, Iyd, Jak2, Jak3, Jam2, Jam3, Junb, Kank1, Elk3, Kcnj4, Kcnj8, Kctd2, Kctd9, Kdr, Khk, Kiaa0040,
Kiaa1755, Kif16b, KIS2, Klc4, Klf10, Klf11, Klf12, Klf4, Klhdc7a, Klhl7, Klkb1, Kmo, Kng2, Krt19, Krt79, Krt87, Kyat1, Kyat3, Kynu, L3hypdh, Lactb2, Lamc2, Lancl1, Lap3, Laptm5,
Large1, Larp4b, Lcmt1, Lcn2, Lcp1, Ldhb, Ldhd, Lepr, Letm1, Lgals3, Lgals9, Lgalsl, Lgmn, Lgsn, Lhpp, Lias, Lig3, LILRA3, Lims2, Lin37, Lin7a, Lipc, Lipe, Lman2l, LOC100911030,
LOC100912093, LOC100912577, LOC100912602, LOC102547700, LOC102550246, LOC102550606, LOC102552294, LOC102553093, LOC134484068, LOC257642, LOC501038, Lonp2, Lpl, Lrat, Lrg1, Lrp5, Lrpprc, Lrrc41, Lrrc8c, Lrrfip1, Lsm8, Lst1, Lta4h, Ltbp1, Ltbr,
Ltc4s, Ltn1, Lurap1l, Ly75, Ly96, Lypd1, Lypd8l1, Lypla1, Lyplal1, Lysmd4, Lyst, Mab21l3, Maco1, Macrod1, Man1a2, Man2b1, Man2c1, Manea, Manf, Maob, Map2k6, Map3k8, Map7d1, Mapk14, Mapk9,
Mbd2, Mbnl3, Mcam, Mccc2, Mcee, Mcf2l, Mcl1, Mcrip2, Mcu, Mdfic, Mdh1, Mdh2, Mdp1, Me1, Me2, Mecr, Med19, Meis1, Mertk, Mfsd1, Mga, Mgam, Mgll, Mgmt, Mgst3,
Micu2, Micu3, Mid1ip1, Midn, Mif, Mims2, Mios, Mipep, Mlec, Mllt10, Mlxipl, Mmaa, Mmd2, Mmgt1, Mmp14, Mmp15, Mmp2, Mmp23, Mmut, Mocs2, Mpc1, Mpdz, Mpg, Mreg, Mro,
Mrpl1, Mrpl15, Mrpl16, Mrpl19, Mrpl39, Mrpl46, Mrpl48, Mrpl49, Mrps11, Mrps14, Mrps15, Mrps16, Mrps18a, Mrps22, Mrps30, Mrps33, Mrps35, Mrps9, Msn, Msra, Mst1, Mt2, Mtap, Mterf4, Mthfd1,
Mthfr, Mtmr7, Mto1, Mtrr, Mturn, Mup4l1, MUP8, Mvp, Mx1, Mx2, Myadm, Mycbp2, Myd88, Myl9, Mylip, Myo18a, Myo1d, Myo1f, Myof, Myorg, Mzt2, Nab2, Nabp1, Nadk2, Nampt,
Nap1l1, Napsa, Nat8, Nat8f4, Naxe, Ncf4, Nckap1l, Nckipsd, NCR3-PS, Ndc1, Nde1, Ndrg1, Ndrg2, Ndufa6, Ndufa8, Ndufa9, Ndufaf3, Ndufb10, Ndufb5, Ndufb6, Ndufc1, Ndufs1, Ndufs2, Ndufs3, Ndufs7,
Nectin1, Nectin2, Nectin3, Nek6, Net1, Nfam1, Nfe2l2, Nfib, Nfix, Nfkbiz, Cbfb, Nherf1, Nhlrc3, Nhsl3, Nid2, Nipsnap1, Nit2, Nln, Nme2, Nme3, Nmnat2, Nmnat3, Nmrk1, Nnmt, Nnt,
Noc4l, Nol11, Nol3, Nos1ap, Nox4, Npas2, Npdc1, Npepl1, Nphp1, Npl, Nr1d2, Nr1i3, Nrbp2, Nrep, Nrip1, Nsdhl, Nsfl1c, Nsun4, Nt5dc1, Nt5e, Ntpcr, Nudt12, Nudt4, Nufip2, Nupr1,
Nus1, Nxt1, Oas1a, Obp3, Ociad2, Ogfod3, Olr1, Olr59, Orc5, Omd, Orm1, Osbpl11, Osbpl1a, Ost4, Otc, Otub2, Otulinl, P2ry14, Pabpc1, Pabpc1l2a, Pabpc4, Pacsin2, Paip2, Palmd, Pank3, Papss2,
Paqr7, Paqr9, Parl, Parp1, Parp14, Pbx3, Pcca, Pcdh18, Pck2, Pcolce, Pcsk5, Pcsk6, Pcsk9, Pdcd6ip, Pdgfra, Pdhb, Pdhx, Pdia4, Pdia6, Pdk2, Pebp1, Pecam1, Pecr, Pepd, Perp,
Pex16, Pex19, Pex39, Pex5, Pf4, Pfkp, Pgam5, Pgk1, Pglyrp1, Pgpep1, Pgrmc2, Phaf1, Phgdh, Phkb, Phlda3, Phldb2, Phtf1, Phtf2, Pigp, Pik3c2g, Pink1, Pitrm1, Pkdcc, Pklr, Pkp2,
Pla1a, Pla2g12a, Pla2g2a, Pla2g4e, Plau, Pld1, Pld3, Plec, Plek, Plekha3, Plekhb1, Plekhg5, Plgrkt, Plin2, Plod2, Plpp2, Pls1, Pls3, Plscr1, Pltp, Plvap, Plxnb1, Pm20d1, Pm20d2, Pmepa1,
Pmpcb, Pmvk, Pnisr, Pnkd, Pnpt1, Poldip2, Polr1d, Polr2k, Polrmt, Pomt1, Pon1, Pon3, Pop7, Popdc2, Poteml2, Ppa1, Ppa2, Ppara, Ppard, Ppdpf, Ppfibp2, Ppia, Ppib, Ppif, Ppm1l,
Ppox, Ppp1r18, Ppp1r21, Ppp1r3b, Ppp1r9b, Ppp2r1b, Ppp2r2b, Ppp2r5e, Ppp5c, Pprc1, Prex1, Prkaca, Prkar2a, Prkcb, Prkci, Prlr, Prodh1, Prodh2, Prr13, Prss23, PRSS43, Prune2, Psd3, Psma4, Psmb7,
Psmb9, Psmc2, Psmc3, Psmc4, Psmc6, Psmd1, Psmd11, Psmd14, Psmd5, Psmd9, Psme4, Psmf1, Psmg1, Psmg2, Ptafr, Ptgr1, Ptgr3, Ptgs1, Pth1r, Ptk2b, Ptms, Ptpn1, Ptpn18, Ptpn2, Ptpn3,
Ptpn6, Ptprc, Ptprd, Ptprf, Ptprj, Ptprr, Ptprs, Pxmp2, Pxylp1, Pycard, Pycr3, Pygb, Pygl, Pyroxd2, Qdpr, Qng1, Qpct, Qsox1, R3hdm2, Rab11fip1, Rab17, Rab30, Rab40b, Rab5b, Rab7a,
Rac2, Ramp2, Rap1a, Rap2c, Rapgef4, Rapgef5, Rassf3, Rassf6, Rbfa, Rbfox2, Rbks, Rbm15, Rbm26, Rbm39, Rbm47, Rbm48, Rbm5, Rbms1, Rbms3, Rcan1, Rcbtb2, Rcn1, Rdx, Reep1, Reep3,
Reep5, Reg3a, Reg3g, Relb, Rem1, Retreg1, Rfc3, Rfx7, Rgs10, Rgs16, Rgs2, Rgs4, Rgs5, Rhbdf2, Rhobtb3, Rhoc, Rhof, Rig1, Rin2, Riox1, Ripk1, Rmdn2, Rmnd1, Rnase4, Rnaseh2c,
RNASET2A, Rnf125, Rnf141, Rnf144a, Rnf167, Rnf213, Rnf217, Rnf39, Rngtt, Rnls, Rnpepl1, Rpa1, Rpap2, Rpe, Rpp21, Rps6ka3, Rpusd3, Rpusd4, Rras, Rrbp1, Rsrc2, RT1-Ba, RT1-CE1, RT1-Da, RT1-Db1,
RT1-S3, RT1-T24-4, Rtn3, Rtp4, Rxrg, S100a4, S100a6, S100a8, S100a9, S1pr2, Saal1, Sall1, Sar1a, Sarm1, Sash3, Sat2, Scamp1, Scarb2, Sccpdh, Scd, Scg2, Scly, Scn1b, Sco1, Scrn2,
Scyl3, Sdc1, Sdf2l1, Sdha, Sdhb, Sdhd, Sds, Sdsl, Sec11c, Sec61a1, Sectm1b, Selenbp1, Selenoh, Sema3c, Sema4a, Sema4g, Sema6b, Serpina11, Serpina3c, Serpina3l, Serpina3n, Serpina6, Serpina7, Serpinb1a, Serpinb6a,
Serping1, Serpinh1, Sesn1, Sesn2, Setd5, Sez6, Sfpq, Sgms1, Sh3bgr, Sh3bgrl, Sh3bgrl3, Sh3bp4, Sh3glb1, Shisa3, Shmt2, Siglecf, Siglecg, Sik2, Sirpa, Skap2, Slc10a1, Slc11a2, Slc13a3, Slc13a4, Slc13a5,
Slc15a3, Slc16a13, Slc17a1, Slc17a3, Slc17a4, Slc19a2, Slc1a4, Slc22a1, Slc22a25, Slc22a30, Slc22a8, Slc23a2, Slc25a17, Slc25a42, Slc26a1, Slc2a2, Slc30a3, Slc33a2, Slc34a2, Slc35f6, Slc37a4, Slc38a2, Slc39a11, Slc39a14, Slc39a4,
Slc39a8, Slc40a1, Slc41a1, Slc44a1, Slc45a3, Slc46a1, Slc4a4, Slc50a1, Slc6a6, Slc6a9, Slc7a1, Slc7a7, Slc8a1, Slc9b2, Slco1a1, Slco1a4, Slco1a6, Slco1b2, Slco2a1, Slco5a1, Slfn2, Smad7, Smagp, Smarca2, Smc5,
Smim1, Smim24, Smim29, Smlr1, Smoc1, Smpd4, Smpdl3b, Smtn, Smtnl2, Smyd2, Snapc2, Snx14, Snx25, Snx5, Soat1, Socs3, Sod1, Sod2, Sod3, Sorbs1, Sord, Sos2, Sowahc, Sox4, Spidr,
Spink1, Spon2, Spry1, Spsb4, Sqle, Add1, Srgn, Srpx, Srsf1, Srsf2, Srsf5, Srsf6, Ssb, Ssbp1, Ssr1, Ssr3, Ssr4, Ssx2ip, St13, St3gal4, St6gal1, St6galnac2, St6galnac4, ST7-OT3, Stab2,
Stac3, Stambpl1, Stard10, Stard13, Stard5, Stat3, Stat5a, Steap3, Steap4, Sting1, Stk10, Stk24, Stk35, Stom, Strip1, Sub1, Sucla2, Sult1a1, Sult1c2a, Sult1c3, Sult1e1, Dst, Sult2a6, Suox, Syne2,
Sys1, Taar1, Tango2, Tars2, Tbc1d31, Tbce, Tbcel, Tbl1x, Tbl1xr1, Tbl3, Tcaim, Tcea3, Tef, Ten1, Tent2, Tex2, Tfec, Tff1, Tfr2, Tfrc, Tgfbrap1, Tgm1, Thbd, Thnsl2, Thoc5,
Thoc7, Thrb, Thrsp, Timm10b, Timp1, Timp2, Tinagl1, Tinf2, Tjp3, Tk2, Tkfc, Tkt, Tlr1, Tlr2, Tlr8, Tm4sf20, Tm9sf4, Tmcc2, Tmcc3, Tmed3, Tmem126a, Tmem131, Tmem132a, Tmem176a, Tmem176b,
Tmem185b, Tmem38b, Tmem53, Tmem64, Tmem69, Tmem9b, Tmlhe, Tmpo, Tmt1b, Tmx3, Tnfaip2, Tnfaip3, Tnfaip8l1, Tnfaip8l2, Tnfrsf11b, Tnfrsf1a, Tnfrsf21, Tnfrsf9, Tnrc6a, Tob2, Tom1l2, Tomt, Tpgs2, Tppp, Traf3,
Trib3, Trim26, TRIM34B, Trim5, Tsc22d2, Tsc22d4, Tsku, Tslig2, Tspo, Tspyl4, Tstd1, Ttc19, Ttc23, Ttpa, Ttpal, Ttr, Tuba4a, Tubb1, Tubb2a, Tubb4a, Tubb4b, Tufm, Tut7, Txndc5, Txnl1,
Tyrobp, Tzmp1, Uba7, Ube2a, Ube2e3, Ube2g2, Ube2k, Ube2q2, Ube2s, Ubqln1, Ubr2, Ubr3, Ubxn2a, Ubxn4, Ucp2, Ugcg, Ugp2, Ugt2b15, Unc93b1, Upp1, Uqcc1, Uqcc6, Uqcrc1, Uqcrc2, Uroc1,
Vamp5, Vav1, Vcl, Vegfb, Vegfd, Veph1, Vim, Vipr1, Vkorc1, Vnn1, Vopp1, Vps13c, Vsig10, Vwa8, Vwf, Wars1, Washc4, Wdpcp, Wdr18, Wfdc21, Wsb1, Wtap, Wwp2, Xbp1, Xiap,
Xk, Xpnpep2, Zan, Zbtb20, Zbtb5, Zc3h12a, Zdhhc23, Zfas1, Zfp180, Zfp213, Zfp317, Zfp354a, Zfp36l2, Zfp574, Zfp593, Zfp618, Zfp639, Zfp703, Zftraf1, Zmiz2, Zmynd11, ZNF436, Znrf1
